Organism: Mus musculus
Source: BioGRID ORCS
Library: Mouse Tumor Suppressor Gene (TSG) targeted library (Elledge, 2021) (CRISPRn, knockout, Cas9)
Format: in vivo, positive and negative selection
Genes scored: 472
Analysis: EdgeR
Hit criterion: Score.3 (FDR) < 0.1
Study: Martin TD (2021), PMID 34529489

Hits (18):
- Naa25 (N(alpha)-acetyltransferase 25, NatB auxiliary subunit): Log2FC -4.8
- Mcm7 (minichromosome maintenance complex component 7): Log2FC -2.88
- Vps13a (vacuolar protein sorting 13A): Log2FC -2.3
- Sbno1 (strawberry notch 1): Log2FC -2.09
- Chd8 (chromodomain helicase DNA binding protein 8): Log2FC -1.75
- Kmt2a (lysine (K)-specific methyltransferase 2A): Log2FC -1.73
- Suz12 (SUZ12 polycomb repressive complex 2 subunit): Log2FC -1.67
- Dnm1l (dynamin 1-like): Log2FC -1.67
- Sin3a (SIN3 transcription regulator family member A): Log2FC -1.48
- Cdkn2a (cyclin dependent kinase inhibitor 2A): Log2FC 2.59
- Ajuba (ajuba LIM protein): Log2FC 3.25
- Cbfb (core binding factor beta): Log2FC 4.22
- Pten (phosphatase and tensin homolog): Log2FC 4.68
- Traf3 (TNF receptor-associated factor 3): Log2FC 4.79
- Arid2 (AT-rich interaction domain 2): Log2FC 5.27
- Rasa1 (RAS p21 protein activator 1): Log2FC 5.35
- Kirrel1 (kirre like nephrin family adhesion molecule 1): Log2FC 6
- Nf2 (neurofibromin 2): Log2FC 9.02

Screen: Tumor cell survival in immunodeficient host in 185-3 MPNST, Rag1-/- mice
Hit genes with a significant positive log2fc are enriched in a tumor population grown in Rag1-/- hosts upon KO.|Hit genes with a significant negative log2fc are depleted in a tumor population grown in Rag1-/- hosts upon KO.
Cells: 185-3 MPNST (Malignant Peripheral Nerve Sheath Tumor (MPNST) cancer cell)
Setup: Implantation to Mouse Model, Rag1-/- mice
Phenotype: tumorigenicity
